Organism: Homo sapiens
Source: Enrichr library LINCS L1000 Chem Pert
Set type: genes differentially expressed after treatment with a drug or compound
Resource: https://clue.io/

Up-regulated or higher (22):
- ELK4 (ETS transcription factor ELK4)
- PLCB3 (phospholipase C beta 3)
- PROM1 (prominin 1)
- PPIL2 (peptidylprolyl isomerase like 2)
- ACAA2 (acetyl-CoA acyltransferase 2)
- ZWILCH (zwilch kinetochore protein)
- MPP3 (MAGUK p55 scaffold protein 3)
- FDFT1 (farnesyl-diphosphate farnesyltransferase 1)
- IFT122 (intraflagellar transport 122)
- BBS4 (Bardet-Biedl syndrome 4)
- B9D2 (B9 domain containing 2)
- HK2 (hexokinase 2)
- POLD4 (DNA polymerase delta 4, accessory subunit)
- DSP (desmoplakin)
- PTPN22 (protein tyrosine phosphatase non-receptor type 22)
- FAM234B (family with sequence similarity 234 member B)
- DBP (D-box binding PAR bZIP transcription factor)
- MRPL12 (mitochondrial ribosomal protein L12)
- LSM14A (LSM14A mRNA processing body assembly factor)
- DYRK1B (dual specificity tyrosine phosphorylation regulated kinase 1B)
- ZXDC (ZXD family zinc finger C)
- ASIC2 (acid sensing ion channel subunit 2)

Down-regulated or lower (13):
- AGRN (agrin)
- ASPH (aspartate beta-hydroxylase)
- BMP1 (bone morphogenetic protein 1)
- CCDC25 (coiled-coil domain containing 25)
- CD164 (CD164 molecule)
- FNDC3A (fibronectin type III domain containing 3A)
- H4C4 (H4 clustered histone 4)
- IGFBP3 (insulin like growth factor binding protein 3)
- KXD1 (KxDL motif containing 1)
- LAGE3 (L antigen family member 3)
- PYGL (glycogen phosphorylase L)
- RFC2 (replication factor C subunit 2)
- TRIM13 (tripartite motif containing 13)

Gene set: CPC015 MCF7 24H-chlormadinone acetate-10.0
